Organism: Homo sapiens
Source: Harmonizome dataset NIBR DRUG-seq U2OS MoA Box Gene Expression Profiles
Set type: drug perturbation
Association: gene-drug perturbation associations by differential expression of gene following drug perturbation
Measurement: gene expression by RNA-seq

Increased expression (13):
MT2A, MT1E, MT1B, SCNN1A, SCD, MT1X, CCNI, FDPS, DDIT4, DHCR7, SH3D19, FADS2, ALDOC

Decreased expression (7):
- UBA52 (ubiquitin A-52 residue ribosomal protein fusion product 1)
- COX7C (cytochrome c oxidase subunit 7C)
- JPT1 (Jupiter microtubule associated homolog 1)
- RASGRP2 (RAS guanyl releasing protein 2)
- NDUFAF8 (NADH:ubiquinone oxidoreductase complex assembly factor 8)
- BOP1 (BOP1 ribosomal biogenesis factor)
- MRPL32 (mitochondrial ribosomal protein L32)

Gene set: BE-87-TM66_10uM
Dose=10uM, [4-(5-aminomethyl-2-fluorophenyl)piperidine-1-yl][7-fluoro-1-(2-methoxyethyl)-4-trifluoromethoxy-1H-indol-3-yl]methanone, Known Tryptase inhibitor targeting TPSB2 (Novartis, 44631896)
Link: https://pubchem.ncbi.nlm.nih.gov/compound/44631896
